# CPC002 HA1E 24H-nobiletin-10.0

Organism: Homo sapiens
Source: Enrichr library LINCS L1000 Chem Pert
Set type: genes differentially expressed after treatment with a drug or compound
Resource: https://clue.io/

Up-regulated or higher (104):
- ACD (ACD shelterin complex subunit and telomerase recruitment factor)
- ACTL7A (actin like 7A)
- ADCY9 (adenylate cyclase 9)
- AOX1 (aldehyde oxidase 1)
- APMAP (adipocyte plasma membrane associated protein)
- ARHGEF12 (Rho guanine nucleotide exchange factor 12)
- ATF1 (activating transcription factor 1)
- ATP6V0A2 (ATPase H+ transporting V0 subunit a2)
- BAHCC1 (BAH domain and coiled-coil containing 1)
- BCAR3 (BCAR3 adaptor protein, NSP family member)
- BTF3P11 (basic transcription factor 3 pseudogene 11)
- CDC14B (cell division cycle 14B)
- CDK17 (cyclin dependent kinase 17)
- CEP76 (centrosomal protein 76)
- CMAS (cytidine monophosphate N-acetylneuraminic acid synthetase)
- CPD (carboxypeptidase D)
- CPOX (coproporphyrinogen oxidase)
- CTNNAL1 (catenin alpha like 1)
- CTTN (cortactin)
- CUL9 (cullin 9)
- CXCR5 (C-X-C motif chemokine receptor 5)
- CYP2E1 (cytochrome P450 family 2 subfamily E member 1)
- DYNC1LI2 (dynein cytoplasmic 1 light intermediate chain 2)
- ELOVL6 (ELOVL fatty acid elongase 6)
- ENPP1 (ectonucleotide pyrophosphatase/phosphodiesterase 1)
- ETF1 (eukaryotic translation termination factor 1)
- ETS1 (ETS proto-oncogene 1, transcription factor)
- FXYD7 (FXYD domain containing ion transport regulator 7)
- GMNN (geminin DNA replication inhibitor)
- GPR161 (G protein-coupled receptor 161)
- HLA-DRA (major histocompatibility complex, class II, DR alpha)
- HNRNPH3 (heterogeneous nuclear ribonucleoprotein H3)
- HSPA1L (heat shock protein family A (Hsp70) member 1 like)
- HSPG2 (heparan sulfate proteoglycan 2)
- HTR5A (5-hydroxytryptamine receptor 5A)
- HUNK (hormonally up-regulated Neu-associated kinase)
- IDUA (alpha-L-iduronidase)
- IFNGR1 (interferon gamma receptor 1)
- IFT81 (intraflagellar transport 81)
- IGHMBP2 (immunoglobulin mu DNA binding protein 2)
- IREB2 (iron responsive element binding protein 2)
- ISG20 (interferon stimulated exonuclease gene 20)
- ITGB1BP1 (integrin subunit beta 1 binding protein 1)
- KATNA1 (katanin catalytic subunit A1)
- KCNF1 (potassium voltage-gated channel modifier subfamily F member 1)
- KCNN4 (potassium calcium-activated channel subfamily N member 4)
- KDM4A (lysine demethylase 4A)
- KIAA0894
- KLK10 (kallikrein related peptidase 10)
- KLK2 (kallikrein related peptidase 2)
- KRT6A (keratin 6A)
- LMX1B (LIM homeobox transcription factor 1 beta)
- LPAR2 (lysophosphatidic acid receptor 2)
- LRP3 (LDL receptor related protein 3)
- LRRC14 (leucine rich repeat containing 14)
- MEAK7 (MTOR associated protein MEAK7)
- MPZL1 (myelin protein zero like 1)
- MTHFD2 (methylenetetrahydrofolate dehydrogenase (NADP+ dependent) 2, methenyltetrahydrofolate cyclohydrolase)
- MYO1F (myosin IF)
- NASP (nuclear autoantigenic sperm protein)
- NCKAP1 (NCK associated protein 1)
- NEMP1 (nuclear envelope integral membrane protein 1)
- NEUROD6 (neuronal differentiation 6)
- NOX1 (NADPH oxidase 1)
- NPDC1 (neural proliferation, differentiation and control 1)
- NPM1 (nucleophosmin 1)
- NPM3 (nucleophosmin/nucleoplasmin 3)
- NR3C1 (nuclear receptor subfamily 3 group C member 1)
- NRXN2 (neurexin 2)
- NTS (neurotensin)
- OR10J1 (olfactory receptor family 10 subfamily J member 1)
- PARM1 (prostate androgen-regulated mucin-like protein 1)
- PATJ (PATJ crumbs cell polarity complex component)
- PCNA (proliferating cell nuclear antigen)
- PHACTR1 (phosphatase and actin regulator 1)
- PLCE1 (phospholipase C epsilon 1)
- PLXNB2 (plexin B2)
- PNMA2 (PNMA family member 2)
- PNP (purine nucleoside phosphorylase)
- PPIC (peptidylprolyl isomerase C)
- PPP3R1 (protein phosphatase 3 regulatory subunit B, alpha)
- PRKCI (protein kinase C iota)
- PRPF4 (pre-mRNA splicing tri-snRNP complex factor PRPF4)
- PTMA (prothymosin alpha)
- RBKS (ribokinase)
- RFC5 (replication factor C subunit 5)
- RPAIN (RPA interacting protein)
- SLC35A1 (solute carrier family 35 member A1)
- SMC3 (structural maintenance of chromosomes 3)
- TANK (TRAF family member associated NFKB activator)
- TAPBPL (TAP binding protein like)
- TBC1D1 (TBC1 domain family member 1)
- TJAP1 (tight junction associated protein 1)
- TLE4 (TLE family member 4, transcriptional corepressor)
- TM9SF1 (transmembrane 9 superfamily member 1)
- TMEM230 (transmembrane protein 230)
- TOX4 (TOX high mobility group box family member 4)
- TRAPPC6A (trafficking protein particle complex subunit 6A)
- TRIB3 (tribbles pseudokinase 3)
- USP15 (ubiquitin specific peptidase 15)
- WASHC4 (WASH complex subunit 4)
- WSB1 (WD repeat and SOCS box containing 1)
- ZNF821 (zinc finger protein 821)
- ZNF83 (zinc finger protein 83)

Down-regulated or lower (55):
ABCA5, ACRV1, ADCY2, ADCY3, ADGRB3, AKR1C1, AMPD2, ANXA11, AP1S1, AP1S2, APOC2, ATP9B, B4GALT7, BABAM2, BCL7A, BCR, BMP3, BTC, CACNA1E, CALCOCO1, CD7, CEP83, CHI3L1, CHP2, CIB2,
CLDN7, CORIN, CPS1, CPS1-IT1, CSH1, CYP4F11, DEPDC5, DIAPH1, DNAL4, DOK4, DOT1L, DPM3, EEF1G, EGR4, ESR2, EXOC7, FAM107A, FAM215A, FGFR2, GGA1, GLP2R, GNG11, GPATCH8, HRH3, ILK,
KDR, KLHL21, MYCBP2, PPP1R17, REX1BD
